Organism: Rattus norvegicus
Source: Enrichr library Drug Perturbations from GEO
Set type: genes differentially expressed after treatment with a drug or compound
Resource: http://www.ncbi.nlm.nih.gov/geo/

Up-regulated or higher (224):
Sdcbp2, Ier2, Dnajb1, Nptx1, Zfp36l1, Slc25a45, Amy2a3, Errfi1, Bid, Zfp36, Pgf, Egr1, Csrnp1, Hmgcs2, Acta2, Mt1a, Zfp36l2, Adig, Gprc5a, Pdp1, Hdip1, C13h1orf116, RT1-T24-4, Slc2a1, Cyp1a1,
Krt20, Tbxa2r, Areg, Rhob, Or7d11b-ps1, Dusp1, Zfand2a, Higd1a, Ppp1r15a, Ddit4, Slc22a7, Bhlhe40, Vash1, Gem, Nlrp6, Asb11, Sik1, Cldn4, Ca3, HBA1, Pim3, Tuba4a, Ly6c, Herpud1, Depdc7,
Mt2, Dgki, Rnf181, Fmo1, Kcne4, Slc38a2, Sertad1, Tmsb4x, Fa2h, Rem2, Nfkbia, Mknk2, Bbc3, Abcb1a, Adm, Cyp4b1, Thsd7a, Hbegf, Ech1, Slc30a1, Cntn3, Hmox1, LOC100912383, Prss1, Elovl1,
Klf10, Akr1b15, Sparcl1, Per1, Glrx, Akr1c12, Ier3, Nox1, Fam43a, Rgs2, Nr4a1, Mat2a, Chac1, Kmt2d, Syt15, Krt31, Hsd3b2, Ins2, LOC683399, Ca1, Plet1, Gpha2, Or1e31, Nfil3, Ptger2,
Txn1, Igg-2a, Hes1, Wsb1, LOC366772, Klhl40, Cep295nl, Cyp4f1, Iglc1, Atf4, Cidec, Fndc10, Hba-a3, Defa5, Ndrg1, Ogn, Tulp1, Gadd45b, Phyhip, H3f3b, Gabrg1, Cpt1a, Aldh1a7, Cyp4a1, Adamts1,
Casp3, Comt, Spag4, Gadd45a, Spink4, Vpreb3, Prl3c1, Fos, Dnajb3, Aldh9a1, Tsc22d3, Nenf, Dmbt1, Rnase4, Retnla, Prdx6, Tff3, Guca2a, LOC686380, Clca1, H1f0, Dusp6, RT1-T24-3, Ubc, Emp1,
Fam236d, Srsf5, Iapp, Defb22, Oasl, Gadd45g, Acsm1, LOC100361900, Hsd17b6, Kcnj8, Nedd9, Bok, Chrm5, Prss3, Trarg1, Cebpd, Aqp8, Gdf15, Tbc1d2, Sgk1, Cry2, Hbq1, Sowahc, Id2, Tmem139,
Tacr2, Tubb2a, Efhd2, Tiparp, Klf4, Depp1, Ctrc, RGD1564318, Trpm8, Zg16, Ttyh2, Noct, Efna2, Odf1, Vmp1, Slc35f1, Tmigd1, Chrna2, Mal2, Ifrd1, Prr5l, Adipoq, Myoz1, Papss1, Wfdc18,
Jun, Cxcl2, Slc25a33, Ccr3, Endod1, Jchain, Arl4a, Dcn, Hbb-b1, Rasl11b, Usp2, Tob1, Mef2d, Vhl, Ins1, Cpa3, Cebpb, Retreg1, Serpina3c, Btg2, Tgm1, Junb, Txnip, Mir351

Down-regulated or lower (376):
Pla2g1b, Echdc1, Elp4, Golm1, Atxn7l1, Rabl3, Mcm6, Sbno2, Tmem140, Cenpf, Cep44, Cenps, Tm4sf4, Ints2, Pspc1, Mrps28, Clec14a, LOC680687, Bub1b, Stab1, Casd1, Prmt3, RGD1309362, Ildr2, B3gnt7,
Pold1, Tasor, Timm21, Yars2, Piezo1, Baz2b, Nln, Fbxo32, Nme1, Herc6, Dtwd2, Tifab, Rasal2, Mcpt9, Bfar, Erg28, Fam98b, Sh2d1a, Pik3r3, Irf1, Pdzk1ip1, Fbxo33, Dpp4, Rbm14, Duox2,
Nmi, Fam76b, Cc2d2a, Pcdh10, Nup205, Traip, Sclt1, Mrc1, Ube2c, Tdrd3, Rapgef2, Ifgga2l1, Lrif1, Slc26a6, Gzmb, Sbspon, Enox2, Itgb6, Timp1, Rtp4, Cpap, Rnf213, Pcsk9, Ino80c, Nrp1,
Col4a5, Efcab7, Pprc1, Psmb8, S100a9, Nmu, Shq1, Cwc22-ps1, Rgs1, Erap1, Tmem150c, Zdhhc23, Hivep2, Stard13, Mthfd1, Slc7a9, Pyy, Slc6a14, Ccn2, Zfp646, Med30, Snd1, Cfap298, Dtx3l, Thbs4,
Pts, Parp9, Pbdc1, Defal1, Trmt1l, Ssbp3, Scgb1a1, Cse1l, Rbm12b, Afg1l, Siglecf, Mttp, Ttc27, Runx1, Lpo, Xdh, Gbp2, Sall1, Irgm, Aspm, Grp, Fosb, Tinag, Plekhd1, Pcgf5,
Pgc, Msl2, Slc15a1, Pggt1b, Pstpip2, Zfp280d, Cenpn, Celsr1, Atic, Acly, Tmem117, Pdgfra, Zscan12, Exosc8, Atp12a, Zfp407, Arsl, Nr1h3, Rdh14, Tle4, Ubac1, Ace2, Phip, Kazn, Ccdc34,
Ubd, Ccnb1, Saxo6, Heatr1, Pola1, Dph5, Irf9, Pank1, Gkn1, Rprd2, Epb41l5, Chek1, Med14, Sema6d, Ndel1, Hirip3, Nup133, Taf2, Calb2, Qtman, Hoxd10, Vgll4, St3gal4, Apoa4, Fasn,
Mcm4, Gjc1, Etaa1, Igtp, Fastkd5, Rad52, Aurka, Bnc2, Cadps2, Rnf180, Pdgfa, Klk1c9, Tmem106a, Phtf2, Wdr3, Atf3, Plekha6, Chsy3, Fcgr2b, Giot1, Sval1, Arhgap24, Ifit2, Scg2, Glcci1,
Cenpk, Tbc1d10c, Pip4p2, Cdca8, Galnt5, Morc3, Il15, Ets1, Lbp, Chst6, Sema4a, Tet2, Mtap, Znhit6, Morc4, Il34, Ccpg1, Plaa, Ccnb2, Slc37a1, Slfn2, LOC690768, LOC100912465, Ptrhd1, Ccdc125,
Ppil1, Chka, Cpox, Gsk3b, Pkib, Vegfc, Dscc1, Nipal2, Slc16a6, Terf1, Sack1d, Samd9, Boc, Trpc6, Wrn, Gkn2, Scara5, Eva1a, Gna14, LOC100364295, Tifa, Mnd1, Il7, Abcc4, Stat4,
Arhgef3, Tlr4, Anpep, Tubgcp3, B3galnt1, Tmem265, Stmn2, LOC100910973, Mdfic, Papss2, Eno3, Il18r1, C1h10orf143, Pex7, Slc6a15, Acsl4, Bub1, Dyrk1a, Stfa2l3, Kntc1, Tac1, Enpep, Spast, Gzmbl3, Zfp26,
Mysm1, Dhx16, Cpne8, Gzma, Tgm3, Crb3, Fxyd4, Pafah1b3, Ripk3, Clic2, Slc37a2, Ibtk, Hgfac, Rps6ka6, Kif15, LOC100365106, Scfd1, Ccn1, Gpr155, Ccna2, Bet1, Edn1, Gp2, Mcoln2, Kif20b,
Gpx2, Lhfpl3, Pfkl, Zfp521, Ahctf1, Katna1, Slc2a13, Rnf19a, Mme, Timm10, Iws1, Ruvbl1, Nrip1, Egf, Tasp1, Taf4b, Si, Depdc1, Fbxo11, Fabp1, Sgo2, Jakmip1, Zbtb45, Lnx1, Ifi44l,
Trim24, Slc41a2, Zc3h12a, LOC100363969, Plch1, Tfdp2, Tmco4, Ltbp1, Pik3c3, Gpd2, Map3k10, Dbp, Vps13b, Tusc3, Ccdc174, Il1a, Dcps, Bfsp1, Arap2, Plce1, Frg1, Slc2a2, Zdhhc14, Epc2, Gca,
Afg2a, Spon1, Plk4, Mon2, Fancb, Atg14, Ska1, Rbl1, Gtpbp10, Tppp, Msh3, Ano1, Ankrd44, Mrps5, Pla2g2a, Aatf, H2bc8, Igsf9, Sting1, Cks2, Pdpk1, Vcam1, Sdf2l1, Psmb10, Serpina3n,
Hoxb13

Set: irinotecan DB00762 rat GSE11722 sample 2769
Study: GSE11722
